# LJP008 A375 24H-PD-0325901-3.33

Organism: Homo sapiens
Source: Enrichr library LINCS L1000 Chem Pert
Set type: genes differentially expressed after treatment with a drug or compound
Resource: https://clue.io/

Up-regulated or higher (170):
ACTG2, ADD3, ADIRF, AGA, AHNAK2, ALDH1A1, ALDH6A1, ALDH7A1, ANXA4, APOD, ATP10B, ATP1B1, BEX1, BEX4, BTG1, C14orf132, C3, CAPN3, CCNG2, CD200, CDKN1C, CEACAM5, CEACAM6, CLCN3, CLIC3,
CNN1, COL11A1, COL14A1, COL1A1, COL21A1, COL4A5, COLEC12, CRNN, CRYAB, CYFIP2, CYP4B1, DBI, DCN, DES, DHRS1, DKK3, DMAC2L, DUSP1, EDNRA, EFNA1, EGFL6, ERBB2, ERBB3, FADS1, FGF13,
FOXO4, GAS1, GOLGA8A, GOLGA8B, GPX2, GSTA1, GSTA4, H1-2, H2AC6, HBP1, HCFC1R1, HEPH, HMGN3, HOOK2, HSD17B4, ID4, IFIT3, IFITM1, IGFBP5, IRF9, LGALS4, LMBRD1, LXN, MAGED1, MAGED2,
MAP1B, MARCKSL1, MATN2, ME2, MEF2C, MEIS1, METRN, MGST3, MTMR11, MVP, MXI1, MYLK, MYO6, NCAM1, NDUFB4, NEAT1, NEFH, NIPSNAP1, NME3, NPC2, NSG1, NUPR1, OLFM4, ORAI3, OSBPL9,
OSR2, PAN2, PBX1, PBXIP1, PCGF2, PDCD4, PGGHG, PIGB, PIGP, PIK3C2B, PIK3R1, PJA2, PLAAT4, PLAC8, PLSCR3, PLXNB1, POLD4, PPP1R3C, PRAF2, PTN, PYGL, RARRES1, RARRES2, REEP1, RETREG1,
ROBO1, RPS27L, RRP12, S100A4, SCD, SCNN1A, SCPEP1, SEMA5A, SERPINB9, SH3BGRL, SHC1, SLC67A1, SLC6A8, SORBS1, SOX2, SOX4, SPAG4, SRC, ST6GALNAC2, STON1, SULT1A1, SYT11, SYT17, TAX1BP3, TMED10,
TMEM35A, TNS1, TOX3, TPGS2, TRIM22, TSPAN31, TSPAN8, TSPYL4, UCHL1, VAT1, VCAN, WASHC3, WDR13, WIPI1, WLS, WNT5A, XIST, YPEL5, ZCCHC24, ZNF185

Down-regulated or lower (127):
SLC1A3, CCNA2, GRWD1, KRT18, MYBL1, ECT2, BAG3, CDC25A, PSPH, PHB1, RBPMS, IGHM, YRDC, NOLC1, CEMIP2, MCM6, KCNE4, SLC20A1, CD24, GUSBP11, EFHD2, MCM10, BCAT1, HBB, CXCL1,
DKK1, SPRY2, DSCC1, MYBPC1, PHLDA1, HHEX, CYP1B1, ANXA3, WSB2, ANP32E, IPO7, HSPH1, STK17A, RFC3, GTPBP4, PRKACB, IGKC, FABP4, PLBD1, DLK1, FN1, ATAD2, CD36, TLR4, CDC6,
RRM2, CHI3L1, MAFF, IGL, PHLDA2, THEMIS2, CST7, TYMS, IL1R2, HOPX, PNP, HMGA2, DNAJB6, IFRD2, POU2AF1, MELK, NT5E, HSPA8, CHORDC1, TACC1, SLC16A3, MSH2, NOP16, SPRY4, SLC5A6,
SDC2, MAGEA6, FKBP11, TFF3, LAPTM4B, DUSP4, COTL1, FEN1, ALDH1A3, POLR1G, LTF, PPAT, ITGB5, AGTR1, IER3, GALNT14, KCTD12, CCDC86, RFC2, FOSL1, NFIB, HBEGF, MCM4, PRKCH, DEK,
PLAUR, PCLAF, JCHAIN, PDHX, COL4A2, TMEM70, MAD2L1, GINS2, CCND1, MICB, SERBP1, PCOLCE2, MAK16, MTHFD2, PAICS, TM4SF1, FABP5, PAX5, POLE2, TMEM97, MAGEA3, DUSP6, MAGEA12, TRIP13, DTL,
S100A9, PBK
